GSE202434,GSE202438 15 V 14 TALAZOPARIB HUMAN
Homo sapiens, Enrichr library RummaGEO DrugPerturbations 2025

Study: GSE202434, GSE202438
Set type: genes differentially expressed after treatment with a drug or compound
Resource: https://rummageo.com/

Up-regulated or higher (625):
AADAC, AASS, ABCA2, ABHD4, ABLIM3, ACSL5, ACTMAP, ACVR2B, ADAM15, ADAMTS10, ADAMTS14, ADAMTSL4, ADAP1, ADGRB1, ADGRE2, ADGRL1, ADRA1D, AGRN, AIF1L, AK5, AKR1B10, AKR1C3, ALDH2, ALDH3A1, ALPP,
AMIGO1, AMPD2, ANKH, ANKLE1, ANKRD1, ANKRD13B, ANKRD18B, ANXA10, ANXA3, ANXA8L1, APBB1, APCDD1L, APOL1, APOL3, AQP3, ARAP3, AREG, ARHGDIB, ARHGEF1, ARHGEF4, ASIC1, ASPHD2, ASPNAT, ASS1, ATP13A1,
ATP13A2, ATP1A3, ATP2B4, ATP6V0A4, AZIN2, B3GAT1, B4GALNT3, BACE2, BAMBI, BCAM, BCAT1, BCKDHA, BCL11B, BCL3, BDH1, BDH2, BICRA, BMP1, BMP4, BMP7, BMPER, BMX, BRINP1, BTN3A2, BTN3A3,
C11orf21, C1QTNF1, C1R, C1S, C3, C3orf80, C4A, C4B, C6orf141, CA9, CACNA2D3, CACNA2D4, CACNG6, CADM4, CALB2, CALHM3, CAMK2N1, CAMKV, CAMSAP3, CARD11, CASP1, CASP10, CBX6, CCAR2, CCDC102B,
CCDC136, CCDC33, CCDC69, CCDC71L, CCDC80, CCN3, CD74, CDK18, CDKN2B, CEBPB, CERCAM, CFB, CFH, CFI, CGREF1, CHI3L1, CHPF, CHST1, CHST6, CIITA, CILP2, CISH, CLASP1, CLDN11, CLDN2,
CLPTM1, CLSTN3, CLUH, CMKLR1, CNIH3, COCH, COL13A1, COL1A1, COL27A1, COL3A1, COL5A3, COL6A1, COL7A1, COLEC10, COPS3, COQ8A, CPA1, CPA4, CPE, CPZ, CRACR2A, CREB3L1, CREB3L3, CRISP3, CRYBA2,
CST7, CTDSPL, CTPS2, CTSC, CXCL16, CYBRD1, CYGB, CYP2S1, CYP4V2, DCAF4, DGLUCY, DHODH, DHRS2, DHRS9, DIO2, DIRAS3, DLGAP4, DMTN, DNAAF11, DNAH2, DNAJC22, DNALI1, DNM1, DOC2A, DOCK6,
DPF3, DPYSL3, DUSP10, DUSP2, DUSP4, DYSF, EBF4, EFNA5, EFNB1, EGR1, EHD2, ELOVL6, EN1, ENOX1, EPB41L1, EPCAM, EPHB6, EPHX4, ERCC2, ERICH5, ETV4, EVA1A, EVI2A, EVI5L, EXOSC6,
EXT1, F2RL3, F8A2, F8A3, FAM20A, FAM86B1, FAM89A, FAM9B, FBLIM1, FBRSL1, FBXO32, FBXO39, FGF1, FHL5, FHOD1, FJX1, FKBP10, FLNC, FOS, FOSB, FOXF1, FOXO6, FOXP1, FYN, GAA,
GABRE, GALNT14, GALNT6, GAP43, GAS7, GATA3, GATA6, GBP2, GCNT1, GFI1, GFOD1, GFPT2, GGT7, GJA1, GLB1L2, GLDN, GNG2, GNG4, GOT2, GPC1, GPR15, GPSM1, GPT2, GRPR, GSAP,
GSTM1, GTPBP3, GYG2, GYS1, HAPLN1, HCN2, HERC6, HIC1, HLA-DMA, HLA-DRA, HLA-DRB1, HLA-DRB3, HLA-DRB5, HNMT, HOXA10, HOXA11, HOXA3, HOXA7, HOXA9, HPDL, HR, HSD11B2, HSFX2, HSPA5, HSPB8,
HTRA3, ICOSLG, IFI16, IFI44, IFI44L, IGFBP1, IGFBP3, IGFBP4, IGSF9, IL17D, IL1B, IL27RA, IL6, INPP5J, INSR, IRF2BP1, IRX3, IRX5, ITGA7, ITIH4, ITPK1, KATNB1, KCNH2, KCNK1, KCNK5,
KCTD15, KDELR1, KIF7, KIFC3, KLF9, KLHL26, KLRK1, LAIR2, LAMA4, LAMB3, LAMP5, LAPTM5, LARGE1, LARGE2, LEKR1, LETM2, LGALS12, LGALS3BP, LGI3, LIAT1, LIPE, LMNB2, LOC102724023, LOC102724560, LOXL3,
LRFN1, LRP3, LRRC2, LRRC8E, LSP1, LTBP3, LTBP4, LTBR, LYPD1, LYPD6B, M1AP, MACROH2A2, MAL2, MAN2B1, MAP2K7, MAP3K7CL, MAP6, MAPKAPK3, MAPT, MARCHF3, MARCKS, MATN2, MDFI, MEGF8, METTL17,
MFSD2A, MGP, MGST1, MID1IP1, MILR1, MIMS2, MINDY4, MLC1, MLKL, MLLT1, MLLT3, MMP1, MNX1, MOGS, MOK, MPP3, MTARC1, MTURN, MUC5AC, MYC, MYOM3, MYRF, NACC1, NBEAL2, NCAM1,
NCOR2, NCS1, NDP, NDRG2, NFIB, NLRC5, NLRP1, NOB1, NOVA1, NOX3, NR1D1, NR1H4, NSMF, NTF3, NUMBL, NUP210, NXPE4, OAF, OBSL1, OLFM1, OR2T8, OSBPL6, OTX1, OXSM, P2RX5,
PALD1, PANX2, PARVG, PCED1B, PCSK5, PCYOX1L, PDCD1LG2, PDE1A, PDE4D, PDGFRA, PDK3, PDZD2, PECAM1, PGAP1, PLAT, PLAUR, PLCD1, PLEC, PLEK2, PLEKHA2, PLEKHA4, PLOD3, PLTP, PLXNB1, PNPLA4,
PNPO, PPP1R13L, PRMT2IP, PRND, PROM1, PROSER2, PRR5L, PRSS2, PRSS21, PRSS58, PRTFDC1, PRUNE2, PSAPL1, PSMF1, PTGES, PTGFRN, PTGIS, PTK2B, PTPRR, PVR, PWP2, PXMP2, PYGL, PYROXD2, QSOX1,
RAB27A, RAB36, RAB3A, RAB7B, RAC2, RASA4, RASL10B, RBM47, RBMS3, REPS2, RERG, RFLNA, RFX8, RGS1, RGS16, RGS2, RGS7, RHOBTB2, RIN3, RINL, RIPOR1, RLN2, RNF157, RNF31, RORA,
RPE65, RRBP1, RTEL1, RUNX3, SACK1B, SAPCD2, SARDH, SBSPON, SCAF1, SCAP, SCARF2, SCG2, SCN5A, SCRIB, SCUBE1, SDR42E1, SEL1L3, SELENOP, SELL, SELPLG, SEMA3B, SEMA6B, SEPTIN4, SERPINA1, SERPINA5,
SERPINE2, SERPINF1, SERPINH1, SEZ6L2, SFRP5, SFXN3, SH3TC1, SIX2, SIX3, SLC12A8, SLC17A9, SLC1A5, SLC1A7, SLC20A1, SLC25A23, SLC27A2, SLC2A3, SLC35C1, SLC35E4, SLC37A2, SLC38A5, SLC39A8, SLC43A1, SLC43A3, SLC6A8,
SLC6A9, SLC9A5, SMARCA4, SMIM29, SMOX, SMPD3, SNAP25, SNAPC4, SORBS3, SORCS2, SOX12, SPARC, SPATA2, SPATA4, SPATC1L, SPEG, SPOCD1, SPTBN2, SRGN, SRPX, ST3GAL5, ST3GAL6, STRA6, SULF2, SYT12,
SYTL4, TAMM41, TBC1D3D, TBKBP1, TCAF2, TCIM, TCN1, TENT5A, TEX101, TFR2, TGFB1, THBD, TIMP2, TIMP3, TIMP4, TKT, TMEM168, TMEM200A, TMEM37, TMEM8B, TMEM98, TMT1A, TNFSF10, TNFSF18, TNFSF4,
TNN, TNS4, TNXB, TRABD2A, TRIB3, TRIL, TRIP6, TSC22D3, TSHZ2, TSKU, TSNARE1, TSPAN2, TSPAN6, TSPAN8, TSPAN9, TTC7A, TTLL12, TUSC3, TXK, TXNIP, TYRP1, UBA7, UBE2L6, UGT1A6, ULBP2,
UNC13D, USP2, USP20, VAC14, VCAM1, VIPR1, WNK2, WSCD1, WSCD2, ZBTB47, ZC3H3, ZCCHC18, ZCCHC24, ZDHHC11, ZFPM1, ZHX2, ZNF219, ZNF276, ZNF362, ZNF385A, ZNF395, ZNF618, ZNF671, ZNF703, ZNF853

Down-regulated or lower (561):
FOXI1, PLPPR3, BASP1, GSN, RIPPLY2, KIF1A, SAMD4B, RGS17, SLC47A1, ECEL1, PTPRH, CEP20, IL34, SARM1, GPIHBP1, AKT2, HYLS1, HMGA2, GARIN2, JAM3, DIPK1C, HOXB6, SCUBE3, L3MBTL4, FZR1,
AFAP1L1, PLEKHB1, TENT5B, ELFN1, ZNF513, ZFP2, PRSS22, HOXD4, CUX2, FAM110B, NHLRC4, CD24, NRIP3, EFEMP1, F11R, CXCL5, BICDL1, ELF3, ZNF365, PYCARD, KMO, IDI1, EID3, SLC16A2, NAP1L2,
KCTD14, CMC4, CDKL2, ATG10, EEPD1, ERAP2, RBM24, HOXC11, ATP8B3, CCN6, PCDH20, REXO2, CUEDC1, ZBED5, ESX1, TEX30, CFAP58, FOXA2, KCNQ5, MYMX, HOXB13, CACNA1D, EYA1, ARHGEF5, SOX21,
H2BC4, TMEM255B, HAP1, ZNF287, CLVS2, PADI2, LRRC71, LLGL2, FGFR2, TMEM47, FIBCD1, OXTR, TTLL9, RAPGEF3, FANK1, TP53TG3F, RASL11A, TRHDE, B3GNT7, NUP62CL, CACNG7, DPYSL4, PATE2, SNCA, TMEM14A,
CRABP2, MMP16, RET, BMP6, PCTP, KIF20B, ZNF813, CD59, PAX2, RGS20, BCL2L10, DRC8, ZFAND6, RCSD1, CPEB1, LRRC14B, SLCO1B3, GLIPR1L2, TRAM1L1, TRIP4, MRPS10, PPP2R2C, CSPG4, RAB39A, LY6K,
FAAP100, PRRT1B, LRFN5, CBFA2T3, GATA5, TSPAN1, AGTR1, GPR39, PPP1R1B, HDAC9, STAT5A, CTSH, AP1S3, TSPAN15, PAF1, MED29, DENND2D, ZNF449, BCAS1, CDPF1, TMPRSS2, SOCS2, ZNF626, FBXO17, COL6A2,
CACNA1G, COL26A1, CDH18, PEMT, SIRAL1, GPX3, AVPR2, NOL4, AFAP1L2, CPM, GPER1, GAB3, SCAND3, FBXO27, MMP2, LXN, KDF1, GNB4, BIRC3, SSC5D, XKR7, CEND1, FHL2, HMX2, SLC6A17,
BARX1, LDHB, OLFM2, CACNG4, NRG2, SCNN1G, SYCP2L, DEPP1, CYP24A1, KLHL14, ZNF804A, YBX2, CLSTN1, GDA, EML1, C2orf76, CSDC2, PCDHA11, RNLS, STOX2, GRAMD2A, TMEM26, CEP57L1, TWIST2, PBLD,
KRABD2, SFRP1, ELMOD1, DLGAP1, CALCRL, CUBN, CSRP1, KCNMA1, C1QTNF12, FA2H, SQOR, HBQ1, SLC26A11, FBXO6, MCMDC2, SLC16A14, FKBP1B, CCDC90B, ATP10A, TMEM278, WNT5B, SKIDA1, PLAU, CEP43, MRAP2,
NRG1, PLAGL1, B3GALT4, SLC29A1, NAP1L5, HOXB8, FBLN1, MAP3K14, SNX3, FAM43A, FSTL5, MYPN, PSMC4, SERPINI1, CCL2, H2BC15, TSPAN5, PCDH9, RIGI, C8orf88, HOXC10, TPM1, STX11, ITGB2, DRC10,
TDRP, VEGFC, CPPED1, NXPH3, MLF1, LTB, CXCL1, CHEK2, ZNF117, ZNF582, KCNK3, TBC1D3G, H3C7, SNAP91, RAB39B, NTAN1, ZNF518B, DRD2, ABCC2, TMEM220, PERP, EEF1AKMT2, ECHDC3, ARHGEF6, EPS8L2,
ARHGEF35, DLL3, CABYR, BNIP3, CCNDBP1, MALL, TBX1, BCL2A1, PHETA2, CEP70, LIN28B, CADPS2, KCNJ2, RHOD, CYP26C1, ARSI, POTEI, INTS6L, BAIAP2L1, H2BC12, FAM174B, LRRC28, PF4V1, DUSP22, DNAH5,
NTN1, CNRIP1, HES2, TOX2, GABRB1, GNA15, LOC102724652, LINGO1, SHH, HOXC13, NEK11, UPK1B, NR2C1, AADAT, CCDC8, MFAP3L, MX2, RASGEF1A, TBX18, XKR9, SYT9, THSD7A, CA4, FADS2, PXDN,
CYB5R2, EPHA7, CDH15, CYP27C1, MMP7, BARX2, MDGA1, MAPK8IP2, TMBIM4, MAT1A, TAF12, PLCH2, SMIM14, DOC2B, IGF2BP1, LPAR6, TSPAN13, CHDH, CCDC150, H2BC5, RAB6B, PDE10A, NXPH2, EGFLAM, SLC5A5,
TNFRSF11A, USP51, SPOCK2, ODF2L, MFAP2, ELAC1, SNX7, KPNA7, FCGBP, ZNF568, CARD18, EPB41L4B, MUC3B, RNF182, WNT10A, WSB2, STC2, DIO3, RAP1B, NKAIN4, MYEOV, SEMA4B, ZNF439, ELOVL2, CES1,
SDK2, H2AC6, MFGE8, CA8, PTPN6, IL11RA, GRIP2, CACNA1B, SPTSSB, OAZ2, PRAME, TPSG1, BTNL9, GCNT2, MAP3K10, NFASC, CHD6, LYNX1, DNAI1, CABCOCO1, HSD17B8, GDE1, PTCHD3, GJB2, ARHGAP4,
HOXB4, ONECUT3, KRT15, MAJIN, NEU4, GLRB, SNX24, CACNA1H, THNSL2, CLDN7, EFCAB13, AGR2, EOMES, MYH14, RASL12, SLFN13, MST1R, ID3, POPDC1, LAMC3, TBC1D30, DBNDD2, OIP5, PLSCR2, TFPI2,
MEDAG, THY1, COL11A1, SUSD2, POTEF, TRPA1, RNF180, PLEKHH2, TRO, SCNN1B, PLPP7, C4orf33, IDH2, ERV3-1, DIRAS1, PTK6, FMN2, PTPRS, OSTM1, TSTD1, SUPT5H, NECAB1, HS3ST6, PDE6B, ZNF195,
PRR35, SHOX2, MOCS1, MXRA8, MLNR, COXFA4L3, CYSTM1, TRNP1, HHIPL2, IQUB, ARMCX2, STAC, MAGEH1, EFHD1, ZNF780A, PPM1E, CD70, PLCXD1, CCDC89, HMOX1, PKIA, DMAP1, TENT5C, ATG4A, MCTP1,
CBLN2, BMP5, WBP1L, PLEKHG2, SLC52A3, PRDM16, TRAF1, POPDC3, IL17RB, SPOCK3, OCLN, PACRG, H2AC4, DTNB, RASSF4, SMAD4, HFE, SPECC1, NKAIN2, MMP14, RTKN2, HOXC12, BEGAIN, CCDC92, GDF10,
HAPLN3, GOLGA8O, ROBO1, SDC1, NGRN, LGALS8, CYS1, GPRIN2, TDRD5, HMX3, CDKN2C, EFCAB8, CENPVL3, TMEM9B, SLC9A2, HSFX1, DSC3, HOXC6, ZSCAN23, TSPYL5, CHRM4, CCN5, RAD21L1, SPINT2, NEBL,
OPRD1, LRRC20, DYRK1B, HOXC9, ADAMTS1, ZNF546, MEF2C, PPFIBP2, ACP7, MICB, ATG5, SLC37A1, TCEAL1, SYCE3, ITPRIPL1, SIRT2, NABP2, EID2, ADM, LNX1, SLC35F3, PYDC1, CRACR2B, ALPG, WNT9A,
CERKL, CD47, MAGED4, CCM2L, GRHL3, ZMAT1, MOSPD1, SLIT3, PCDH18, PCDHA12, HOXD3
